BRD-K86335338
Homo sapiens, Harmonizome dataset LINCS L1000 CMAP Chemical Perturbation Consensus Signatures

Set type: small molecule perturbation
Association: gene-small molecule associations by differential expression of gene following small molecule perturbation
Measurement: gene expression by L1000 assay

Increased expression (1):
- CDCA4 (cell division cycle associated 4)

Decreased expression (1):
GAPDH
